# PCCB

Organism: Homo sapiens
Source: Harmonizome dataset LINCS L1000 CMAP CRISPR Knockout Consensus Signatures
Set type: gene perturbation
Association: gene-gene associations by differential expression of gene A following perturbation of gene B
Measurement: gene expression by L1000 assay

propionyl CoA carboxylase, beta polypeptide. The protein encoded by this gene is a subunit of the propionyl-CoA carboxylase (PCC) enzyme, which is involved in the catabolism of propionyl-CoA. PCC is a mitochondrial enzyme that probably acts as a dodecamer of six alpha subunits and six beta subunits. This gene encodes the beta subunit of PCC. Defects in this gene are a cause of propionic acidemia type II (PA-2). Multiple transcript variants encoding different isoforms have been found for this gene.[provided by RefSeq, May 2010] (NCBI Entrez Gene Database, 5096)

Increased expression (249):
NUSAP1, MARCKS, MAGEA3, CSTA, PROM1, CRISP3, BAMBI, LTF, TLR4, WNT5A, ASRGL1, SCGB2A1, KRT5, SRC, SELL, CD36, NHS, AGR2, DKK1, IVNS1ABP, ADD3, NPTX2, NPR3, ID4, ADAM28,
NQO2, CETN2, EDN3, SLC22A4, RPS4Y1, SET, ID3, VCAN, UBE2E3, DLD, ZNF652, CXCL12, MEIS1, PBX1, JUN, ARID4A, PHLDA1, CCNB1IP1, ATXN1, SLC15A2, HNMT, EMX2, CRYBG1, SOX9, FLNA,
TBC1D8, GABRP, CSE1L, SLC44A4, PGD, CDCA4, UBR7, SCGB1D2, LY75, EIF1AY, TADA2A, HEY1, GASK1B, EML4, IGFBP5, EPAS1, SPARC, SLC47A1, GRB7, CLDN10, FGFR3, CEMIP, ANXA6, CENPF, NLRP2,
ITGA6, SNCAIP, NPIPB3, DMAC2L, SNAI2, WIF1, CLEC7A, IL10RB, TAF9B, H1-10, CHIT1, ENO1, MAMLD1, RHOBTB1, FABP7, DLG5, CCNA2, PPP1CB, UNC119B, S100A7, FOXA2, ROBO1, NELL1, ACTA2, MSX1,
HS3ST1, HOXB6, CD99, GREB1, GANAB, GNAS, KCNN4, KCNJ15, EHF, BBOX1, DMBT1, LGALS2, ACYP1, TOX3, CST1, TFPI, DPYSL3, IARS2, KDM5D, KIF20A, LRRC17, TFAP2C, SAXO6, TUBB2A, FXYD2,
PRKD3, SRSF1, OLR1, EYA2, IMPDH2, LAPTM4B, ACTG2, NEBL, FAM171A1, CASP8, ABCC4, SPON1, EREG, PRDX2, LAMB1, TMEM230, FCN1, RBM8A, NAP1L1, SRSF6, CD59, FABP6, AXL, TTC3, NME7,
TLE4, COL21A1, WFDC1, LARS1, ACTB, MME, ADCY3, IMPA2, SFRP1, ETS2, MAOB, DNAJA3, LTA4H, ALDH18A1, HLA-DQB2, EIF4B, RPL10, HNRNPH3, SEPHS1, PXMP2, COG7, CSGALNACT2, PRDX4, AZIN1, CD200,
DDX50, UQCRC2, RPL14, COLEC11, CTSH, TDP1, MRPL40, BIRC5, BCL11A, CLCA2, RANBP1, NUDT21, TRMT5, LMNB1, HOXB2, AKR7A2, FOXF1, C7, PAICS, CDC42EP3, IFT52, LGALS13, RAB4A, EDNRA, RARRES1,
FBXO21, EFHC2, DAZAP2, CHST1, SRP72, CREB3L1, TLCD3A, PRR7, HMGB2, DIAPH2, H2AZ1, PRKRA, LGR5, GALNT6, DNAJC10, MGAM, ADGRE1, EIF4EBP1, NQO1, CCR7, FHL1, NID1, CALD1, NDP, TUBA1A,
TUG1, BICC1, EXOC5, IRAK3, SMYD2, ACE2, NUP37, DLST, KIF11, PPM1H, SPAG16, PRKAG1, S100A9, GPR171, TFDP1, RIPOR2, IGSF6, RGS10, TIA1, CD44, NR2F1, SRSF7, CHST15, IL33

Decreased expression (250):
PCCB, HSPA1A, CD9, GPRC5A, TUBB6, ISG15, NCAM1, PLK2, H2AC6, H1-2, LUM, SC5D, H2BC12, POU2AF1, IFIT1, ZIC1, ACKR3, TTC39A, IFI27, MX1, DUSP5, CRYAB, BLNK, ABAT, IRF7,
ISG20, BMP2, AMOTL2, RGS5, CFH, TM4SF1, H2BC5, MRPS30, LTBP2, AMDHD2, CXCL8, IFI6, MT1M, IL32, CCL8, NEFH, FADS3, GRIA2, SLC38A1, EIF5B, RNF128, BIK, GADD45A, CLEC3B, STC2,
PPL, CANT1, ABHD3, MAN2A1, STMN2, CD79A, RELB, MEF2C, TDO2, ADCY9, ABCA8, TCL1A, LRRC8D, AKAP12, CCL13, AIM2, CCL4, MICAL2, TAP1, GOLGA8H, KANK1, RND3, FUT8, ABCA2, CYBA,
MELK, RNH1, SLC2A6, BRD2, VPS4B, TSC22D2, INSR, RNPS1, BRD4, TGFA, ZNF91, ZHX2, LBH, CFB, VAMP1, PTS, PLAAT3, HTATIP2, OAS1, CCL2, ASS1, HMOX1, SIK3, ICAM2, RIMS3,
SIDT2, PANX1, INA, PHLDA2, PARP12, IFI35, IGF2BP3, LCN2, RIGI, REXO2, PLCG2, COQ10B, EHD3, CELF2, LOC283683, PTPRE, MZB1, ZMAT3, NEU1, NMNAT2, CD79B, EVA1B, SCUBE2, GOLGA8A, HSPB8,
ANGPTL4, MBL2, MYO6, ANXA9, CDO1, USP47, WDR7, IFIT3, PALM, MPDZ, GPNMB, HDAC9, ESRP2, RHOF, TUBB4A, MED13, GAS6, IGFBP6, EMP1, TDRD7, STAT1, RBM47, SQSTM1, RRAGC, MATN2,
HMGCS2, JCHAIN, CD81, IRF9, ARHGDIB, UPP1, IFIH1, SH3BGRL, CD14, LHPP, CHD7, DNM3, ADAMTS1, VCAM1, CERS2, TMEM41B, IL6, TXNDC9, INPP4B, CCN2, CDV3, STK26, TBCB, ME1, DENND2D,
PRSS23, PCDH17, MIR22HG, MSL2, TM7SF2, EPS8L2, ITGA3, PICALM, LRP4, CYB5R2, SERPINI1, TPD52, CTSL, UGDH, TPD52L1, SEC62, ITIH1, TFR2, ENPP4, FIS1, DRAP1, MXD4, RUBCN, JUNB, CCN3,
COL4A1, RGS3, ARAP2, CBS, FTH1, HSPA2, TRIM37, CDR2L, UCP2, GDPD5, ADGRF5, BEX3, ITSN2, UCHL1, CHAC1, BASP1, THSD7A, MAOA, ATP6V0A1, SCG5, ERMP1, NKG7, TCF4, BTG2, IRF1,
UVRAG, SULF1, TENM1, TGM2, CDC34, GADD45B, TMED5, CLCN7, SECISBP2L, CCL5, RAPGEF5, FA2H, CD320, DNAJC6, PLPPR1, POSTN, NDRG1, GBA1LP, RAB6B, TMEM59, IGF2R, PCDH9, SLC48A1, NKX2-1, LRRFIP1

Link: https://ncbi.nlm.nih.gov/gene/5096
